Organism: Homo sapiens
Source: Enrichr library MCF7 Perturbations from GEO
Set type: genes differentially expressed in MCF7 cells after a perturbation
Resource: http://www.ncbi.nlm.nih.gov/geo/

Up-regulated or higher (256):
SALL4, TMEM168, NR2F1, SUN2, TSKU, ADIRF, FXYD5, PRR3, LPIN1, PGBD1, TMPRSS4, FRS3, SCNN1G, LRRC3, TNFRSF14, FAR2, CCDC167, GAL, FAM107B, ZNF827, LAMB1, S100A4, ZBTB10, FECH, JAK2,
TNNT1, VPS4B, HTRA1, CKMT1B, CXXC1, ACACB, NPY5R, GATB, ANO1, SCIN, NUP62CL, ZIC2, PISD, HDC, FGD3, FDFT1, MAFG-AS1, PFKFB4, FOS, EEIG2, DHTKD1, PLS3, LPAR5, SPINK4, EPHX2,
TBC1D22B, SLC16A3, CCNA1, TARP, SYT17, SLC3A2, NCAM2, PACSIN1, MMP9, FKBP10, TENM3, HOXC10, ATP6V1E2, TRIM68, MAPK13, LCP1, ODAD3, PFKM, NKX2-2, PLAC8, ZNF525, HPN, ACSS1, DYRK4, ABCD1,
TAP2, CALB2, SLC2A3, CCM2L, UBL3, CDR2, SNAR-A1, PTK7, CX3CL1, MERTK, PCDH19, PSTPIP2, SOX18, RADX, ARHGEF6, MND1, TEX19, CPT1C, C12orf56, CLDN23, COL9A3, SMARCAL1, CA11, KDSR, SUSD2,
EXTL2, FZD9, SEMA4A, IRX3, SPATA17, CD47, PIAS2, GSTA4, GSDMD, UST, PHLPP1, CYP2J2, SLC7A5, P2RX4, PPP3CC, TH, DYM, LINC00997, EPDR1, HBA1, GATA5, NEIL2, SLC26A2, ACAA2, BCL2,
PITX1, TMEM105, ACTR6, ZNF573, FBXO15, PDCD4, IFI30, HAUS1, CKMT1A, CPS1, INHA, CEP44, SIK3, DSC2, CAP2, GGT6, LIMA1, CYP4F11, RFTN2, GLMP, NPW, PGM1, PGM5, TYRP1, HPS3,
SUSD3, CLDN12, ASPHD1, SIAH2, LRRC49, GALM, TM4SF1, FAM178B, IRS2, HBA2, CNGB3, FGFR4, RNASEH2A, BACE2, PITPNM1, CDC42EP5, SCNN1B, RELCH, AFAP1L2, MOCS2, ACKR3, PTH1R, AEBP1, CALD1, CBR4,
GAMT, RND2, HSD17B14, SMAD7, BAGE, BST2, BMP5, MTARC1, TSPO, MAPK12, BGN, PLEKHA6, ANKRD37, MDC1, DNAAF3, TUBB2B, RPSA2, APOA1, NREP, CMTM8, RCN1, RPRML, MDK, RERGL, SMIM22,
SLC18B1, CEACAM21, CD82, SLAIN1, TMEM163, DUS4L, WDR72, GCA, GOLIM4, AFF3, ECHDC3, CRYZ, CHGA, TIPE1, SEMA4C, EFEMP1, IL20, HSPB8, LINGO1, LRRC75B, PLK1, S1PR5, ETNK2, SERTAD2, GALNT6,
KLF13, FUOM, ALDOC, ELAPOR2, IGF2BP2, SH3D19, CACNA1I, NMU, LONRF1, ANXA2R, FXYD6, TCEA3, TMEM31, DKK1, COL9A2, INSYN1, ADD3, ANXA6, RAB34, FASTKD1, PGAP2, ITPK1, LYSMD2, LRG1, KREMEN2,
WDR83, NDST4, MSANTD4, FCHO1, L3HYPDH, PPFIBP2

Down-regulated or lower (344):
LGALS3, NECAB1, H2BC21, ANKRD50, ADIPOR2, FXYD3, MGP, SCPEP1, SLC35C1, OTULINL, RAB32, SHISA2, GLA, SIGMAR1, CIBAR1, TMEM26, TIGD7, MSMB, DLL1, NMD3, UPK2, KRT81, MUCL1, ISG15, ABCC3,
EPAS1, FAAH, ST3GAL1, MICB, GLCCI1, S100A14, CASK, DCDC2, MCRIP1, MAP3K1, NT5E, STC1, TNFRSF11B, PGCKA1, TANC2, MAP10, H4C14, CAMTA1, AGR2, EVL, CA2, ERVMER34-1, ADCY1, SGK1, SPOCK1,
H2BC8, GRB2, DIO2, MTSS1, H2AC21, CD27-AS1, LOC374443, DEPTOR, ACOT1, DGKE, PLA2G10, AKR1C3, HHEX, TGFB2, SHROOM2, SLC9A1, LOXL1, RFTN1, PIP4K2A, H2AC25, DHRS2, CAPN13, TNFRSF21, NELL2, SPSB1,
ITPRID2, PRICKLE2, PPP1R3C, PCDH10, SOWAHC, TIMP1, SPANXA1, H2AJ, ELP2, SULF1, BMP7, CLCF1, SIDT1, GPER1, ARMCX1, LINC01291, BMERB1, NT5C2, ABHD8, H4C15, SYTL5, HOXB7, SERPINA5, CDK5RAP3, CUEDC1,
SLC6A14, LYPD1, ARHGDIB, IFI27, EPHA2, ZFP36L2, CDH18, ANKRD33, SNHG15, TAPBPL, ZSWIM5, H2BC11, RPRM, ARHGAP36, EGR1, HSH2D, SPTSSB, COL4A5, PLCXD3, GSC, LGALS3BP, RNPEPL1, SERPINA3, ABHD14A, RPP25,
ELF4, CHST7, DHRS4-AS1, SCUBE2, GPRC5A, IL27RA, SLC12A2, HS3ST3A1, CALCR, AKIRIN2, SOX3, IER5, TGFBI, SH3BGRL, MATN3, IFI6, TGM2, MEIS1, RAPGEFL1, CEMIP2, SLC2A10, SLC24A3, NBL1, MCOLN2, H1-2,
CAV1, NECTIN3, ACAD11, POLD4, OVOL2, ARNT2, ARMCX2, IGFBP6, SGCG, MAMDC4, SIPA1L2, APOD, IFI27L2, KLF9, PRR15L, STC2, PSEN2, UBA5, CEACAM6, CELSR2, RRAS, PODXL2, NRCAM, DNAJC22, MALL,
GNE, ATP1B1, MARCKS, RNF24, TSPYL4, LYPD6B, S100A9, HOMER3, KLK11, CEACAM5, ST3GAL5, SCRN1, DUSP28, ADRM1, STOM, ATP6V1B1, ASCL1, CAV2, PTPRK, PMP22, COL5A1, RAMP3, RASD1, JUN, FHL1,
RND3, CYP26B1, SLC2A6, SLC39A8, ARHGEF19, PCTP, CTNND2, MIR21, CLSTN2, GPC1, CLIC3, H2AC18, ZFP36, SPANXA2, RASGRP1, PEX11G, GNA14, ENTREP1, CD24, CYSRT1, SLC39A6, SASH1, SPRED2, DMRTA1, LDOC1,
GARIN5A, CRISPLD2, H2AC19, SH2B3, CYP1B1, RET, HES6, SPRED1, ABHD15, VMP1, CRACDL, SPATA18, TNFRSF12A, PYGL, DCLK1, ULBP2, ENPP1, CT83, MAFB, NOCT, DMKN, ALDH1A3, UGDH, RGS22, RILPL2,
LYPD6, SUSD1, MYB, PCED1B, DNAJC12, JAK1, HEY2, WIPI1, TGFBR2, PMEPA1, KRT80, GDF15, AKR1C4, FUT8-AS1, ASRGL1, EDN1, TRIB2, THBS1, SDR42E1, MICA, CTSD, ANXA2P1, ST6GALNAC2, SLC9A2, NR2F2,
IL4R, SLC16A6, TUBB3, RAB30, DNAAF1, KIF5C, CNNM1, AGR3, C2CD2, GLDN, H2AC8, TFF3, CCDC106, RERG, RNF150, SLC9A7, H2AC20, ZG16B, KLK6, GALC, GPC4, PPP3CA-DT, KRT13, PODXL, PRPF6,
PLK2, KRT17, PRKCA, MACO1, TP53INP1, LITAF, TNS3, MSX2, ACOT2, EEIG1, ARSD, NAPRT, SOX9, RLN2, BCL2L2, TENT5A, FLRT3, ZNF773, PHLDA1, USP11, GPX2, SLC16A9, CXXC5, DUSP5, ANXA3,
S100P, IER3, BOK, IRF9, FAM43A, TMEM158, NAV2, H4C8, GASK1B, CALML5, CA4, SOX2, GPR137B, CDK6, PBX3, NDUFA10, EPHA4, KCNJ8, SCCPDH

Gene set: HOXB7 overexpression GSE63607 mcf7:366
Study: GSE63607
